# Epirubicin (hydrochloride)_NCI-H1573

Organism: Homo sapiens
Source: Harmonizome dataset Tahoe Therapeutics Tahoe 100M Perturbation Atlas
Set type: drug perturbation
Association: gene-drug perturbation associations by differential expression of gene following drug perturbation
Measurement: gene expression by RNA-seq

Epirubicin (hydrochloride) perturbation in NCI-H1573 cell line (Tahoe Therapeutics)

Increased expression (100):
- NAMPT (nicotinamide phosphoribosyltransferase)
- RUNX1 (RUNX family transcription factor 1)
- FTH1 (ferritin heavy chain 1)
- MT2A (metallothionein 2A)
- MKI67 (marker of proliferation Ki-67)
- CES1 (carboxylesterase 1)
- TBC1D22A (TBC1 domain family member 22A)
- ELL2 (elongation factor for RNA polymerase II 2)
- RPL4 (ribosomal protein L4)
- ANKRD10 (ankyrin repeat domain 10)
- SEMA4B (semaphorin 4B)
- CYP24A1 (cytochrome P450 family 24 subfamily A member 1)
- RPS3 (ribosomal protein S3)
- NGLY1 (N-glycanase 1)
- LAMB3 (laminin subunit beta 3)
- RICTOR (RPTOR independent companion of MTOR complex 2)
- STAT1 (signal transducer and activator of transcription 1)
- RNF145 (ring finger protein 145)
- SLTM (SAFB like transcription modulator)
- NDE1 (nudE neurodevelopment protein 1)
- AGO2 (argonaute RISC catalytic component 2)
- PNISR (PNN interacting serine and arginine rich protein)
- UBE2D3 (ubiquitin conjugating enzyme E2 D3)
- PRRC2C (proline rich coiled-coil 2C)
- KIAA1328 (KIAA1328)
- RPS2 (ribosomal protein S2)
- CAMTA1 (calmodulin binding transcription activator 1)
- PTGS2 (prostaglandin-endoperoxide synthase 2)
- SCLT1 (sodium channel and clathrin linker 1)
- NPTN (neuroplastin)
- RPS6 (ribosomal protein S6)
- ROBO1 (roundabout guidance receptor 1)
- GPAT3 (glycerol-3-phosphate acyltransferase 3)
- SLC6A6 (solute carrier family 6 member 6)
- GPATCH2L (G-patch domain containing 2 like)
- CENPF (centromere protein F)
- BRWD3 (bromodomain and WD repeat domain containing 3)
- PPFIA1 (PPFI scaffold protein A1)
- UBE2O (ubiquitin conjugating enzyme E2 O)
- MARF1 (meiosis regulator and mRNA stability factor 1)
- ECT2 (epithelial cell transforming 2)
- FHIP1A (FHF complex subunit HOOK interacting protein 1A)
- PUM2 (pumilio RNA binding family member 2)
- SGO2 (shugoshin 2)
- DTNA (dystrobrevin alpha)
- MDM2 (MDM2 proto-oncogene)
- OGA (O-GlcNAcase)
- ZC3H11A (zinc finger CCCH-type containing 11A)
- PPP6R3 (protein phosphatase 6 regulatory subunit 3)
- ZNF292 (zinc finger protein 292)
- PRELID2 (PRELI domain containing 2)
- ATP13A3 (ATPase 13A3)
- LANCL2 (LanC like glutathione S-transferase 2)
- MIS18BP1 (MIS18 binding protein 1)
- KIAA1217 (KIAA1217)
- HELZ (helicase with zinc finger)
- GLS2 (glutaminase 2)
- EEF1A1 (eukaryotic translation elongation factor 1 alpha 1)
- ZFC3H1 (zinc finger C3H1-type containing)
- PER1 (period circadian regulator 1)
- MYO1B (myosin IB)
- CYTH1 (cytohesin 1)
- ITGA2 (integrin subunit alpha 2)
- RBM39 (RNA binding motif protein 39)
- BHLHE40 (basic helix-loop-helix family member e40)
- CKAP2 (cytoskeleton associated protein 2)
- RABGEF1 (RAB guanine nucleotide exchange factor 1)
- UVRAG (UV radiation resistance associated)
- CKAP5 (cytoskeleton associated protein 5)
- ANO6 (anoctamin 6)
- SLC5A3 (solute carrier family 5 member 3)
- RASA2 (RAS p21 protein activator 2)
- SRRM2 (serine/arginine repetitive matrix 2)
- ARL8B (ARF like GTPase 8B)
- DSCAM (DS cell adhesion molecule)
- NEK7 (NIMA related kinase 7)
- ZFAND6 (zinc finger AN1-type containing 6)
- PPP2R2A (protein phosphatase 2 regulatory subunit Balpha)
- CDC73 (cell division cycle 73)
- TFG (trafficking from ER to golgi regulator)
- ARL6IP1 (ARL6 interacting reticulophagy regulator 1)
- DHX15 (DEAH-box helicase 15)
- MYH9 (myosin heavy chain 9)
- NFE2L2 (NFE2 like bZIP transcription factor 2)
- METTL15 (methyltransferase 15, mitochondrial 12S rRNA N4-cytidine)
- ABTB2 (ankyrin repeat and BTB domain containing 2)
- PPP1R15B (protein phosphatase 1 regulatory subunit 15B)
- ADAM17 (ADAM metallopeptidase domain 17)
- TOP2A (DNA topoisomerase II alpha)
- KDM6A (lysine demethylase 6A)
- MCTP1 (multiple C2 and transmembrane domain containing 1)
- CCNL1 (cyclin L1)
- GIGYF2 (GRB10 interacting GYF protein 2)
- CPEB2 (cytoplasmic polyadenylation element binding protein 2)
- KIF14 (kinesin family member 14)
- EIF4H (eukaryotic translation initiation factor 4H)
- FRY (FRY microtubule binding protein)
- ZC3H15 (zinc finger CCCH-type containing 15)
- PAPOLA (poly(A) polymerase alpha)
- RPS8 (ribosomal protein S8)

Decreased expression (100):
- EGFR (epidermal growth factor receptor)
- ERO1A (endoplasmic reticulum oxidoreductase 1 alpha)
- TMSB10 (thymosin beta 10)
- HSP90B1 (heat shock protein 90 beta family member 1)
- ASPH (aspartate beta-hydroxylase)
- NDRG1 (N-myc downstream regulated 1)
- LDHA (lactate dehydrogenase A)
- CAV1 (caveolin 1)
- PKM (pyruvate kinase M1/2)
- ACTG1 (actin gamma 1)
- LMO7 (LIM domain 7)
- GPRC5A (G protein-coupled receptor class C group 5 member A)
- THSD4 (thrombospondin type 1 domain containing 4)
- PTPRM (protein tyrosine phosphatase receptor type M)
- P4HA1 (prolyl 4-hydroxylase subunit alpha 1)
- MYOF (myoferlin)
- CEACAM6 (CEA cell adhesion molecule 6)
- ANXA2 (annexin A2)
- IGFBP3 (insulin like growth factor binding protein 3)
- S100A10 (S100 calcium binding protein A10)
- CXCL8 (C-X-C motif chemokine ligand 8)
- CD55 (CD55 molecule (Cromer blood group))
- KRT7 (keratin 7)
- EGR1 (early growth response 1)
- CST3 (cystatin C)
- GRAMD1B (GRAM domain containing 1B)
- INTS6 (integrator complex subunit 6)
- P4HB (prolyl 4-hydroxylase subunit beta)
- CEACAM5 (CEA cell adhesion molecule 5)
- PDIA3 (protein disulfide isomerase family A member 3)
- ARIH1 (ariadne RBR E3 ubiquitin protein ligase 1)
- POTEF (POTE ankyrin domain family member F)
- RNF213 (ring finger protein 213)
- SCEL (sciellin)
- PTMA (prothymosin alpha)
- ITGB1 (integrin subunit beta 1)
- SEC31A (SEC31 homolog A, COPII component)
- CAV2 (caveolin 2)
- KRT18 (keratin 18)
- CANX (calnexin)
- TANC2 (tetratricopeptide repeat, ankyrin repeat and coiled-coil containing 2)
- TPM4 (tropomyosin 4)
- HSPA5 (heat shock protein family A (Hsp70) member 5)
- CCND1 (cyclin D1)
- HSP90AA1 (heat shock protein 90 alpha family class A member 1)
- HERC4 (HECT and RLD domain containing E3 ubiquitin protein ligase 4)
- IGFBP5 (insulin like growth factor binding protein 5)
- FNDC3B (fibronectin type III domain containing 3B)
- CUX1 (cut like homeobox 1)
- AHNAK (AHNAK nucleoprotein)
- PHLDB2 (pleckstrin homology like domain family B member 2)
- MYL12A (myosin light chain 12A)
- MAML3 (mastermind like transcriptional coactivator 3)
- KRT8 (keratin 8)
- SEMA3C (semaphorin 3C)
- AGAP1 (ArfGAP with GTPase domain, ankyrin repeat and PH domain 1)
- S100A6 (S100 calcium binding protein A6)
- EIF4G3 (eukaryotic translation initiation factor 4 gamma 3)
- CMIP (c-Maf inducing protein)
- AKAP13 (A-kinase anchoring protein 13)
- FOXP1 (forkhead box P1)
- GNPDA1 (glucosamine-6-phosphate deaminase 1)
- ENO1 (enolase 1)
- DSPP (dentin sialophosphoprotein)
- NFKBIA (NFKB inhibitor alpha)
- SPDYA (speedy/RINGO cell cycle regulator family member A)
- TMOD3 (tropomodulin 3)
- HMGA1 (high mobility group AT-hook 1)
- AGR2 (anterior gradient 2, protein disulphide isomerase family member)
- GRB10 (growth factor receptor bound protein 10)
- SLC38A2 (solute carrier family 38 member 2)
- PRKCA (protein kinase C alpha)
- GNB1 (G protein subunit beta 1)
- TTC3 (tetratricopeptide repeat domain 3)
- PARD3 (par-3 family cell polarity regulator)
- NPAS2 (neuronal PAS domain protein 2)
- AKAP12 (A-kinase anchoring protein 12)
- EFNA5 (ephrin A5)
- LPP (LIM domain containing preferred translocation partner in lipoma)
- APLP2 (amyloid beta precursor like protein 2)
- CALM1 (calmodulin 1)
- FLNB (filamin B)
- LOC112694756 (uncharaterized LOC112694756)
- UGDH (UDP-glucose 6-dehydrogenase)
- IMMP2L (inner mitochondrial membrane peptidase subunit 2)
- ZSWIM6 (zinc finger SWIM-type containing 6)
- YWHAZ (tyrosine 3-monooxygenase/tryptophan 5-monooxygenase activation protein zeta)
- PDE8A (phosphodiesterase 8A)
- RAPGEF2 (Rap guanine nucleotide exchange factor 2)
- KRT19 (keratin 19)
- RERE (arginine-glutamic acid dipeptide repeats)
- LRBA (LPS responsive beige-like anchor protein)
- BPTF (bromodomain PHD finger transcription factor)
- RAB10 (RAB10, member RAS oncogene family)
- ABCC3 (ATP binding cassette subfamily C member 3)
- KPNB1 (karyopherin subunit beta 1)
- GFPT1 (glutamine--fructose-6-phosphate transaminase 1)
- GNAS (GNAS complex locus)
- SLC38A1 (solute carrier family 38 member 1)
- TBC1D8 (TBC1 domain family member 8)
